CPC002 PC3 24H-ite-10.0
Homo sapiens, Enrichr library LINCS L1000 Chem Pert

Set type: genes differentially expressed after treatment with a drug or compound
Resource: https://clue.io/

Up-regulated or higher (13):
AMDHD2, ATF1, ATXN2L, CALY, EAPP, HUNK, HUS1, IGHM, KDM3A, MPP3, NR4A2, PTMA, UBR7

Down-regulated or lower (12):
ADM, ALDH4A1, ANKRD2, ARMCX6, ASPH, BCR, CALM1, CCDC33, DCP1A, DCUN1D4, DDR2, DENR
